Leflunomide-30 mg/kg in Corn Oil-Rat-Bone marrow-1d
Rattus norvegicus, Enrichr library DrugMatrix

Set type: genes differentially expressed in rat or human cells and tissues after a compound
Resource: https://ntp.niehs.nih.gov/drugmatrix/

Up-regulated or higher (311):
Rps19, Lamtor1, Nlgn2, Plac8, Phospho1, Srsf11, Ypel3, Prdx2, Bsdc1, Gata1, Cbx5, Coa5, Pcna, Pecr, Slpi, Nprl3, Aif1, Fth1, Tpsb2, Hacd2, Cyb561a3, Map2k5, Selenop, Zranb3, Ghdc,
Prf1, Rabl6, H2ax, Zc3h10, Jkamp, Orm1, Exoc3l4, Slc48a1, Chst10, Gsta2, Rps17, Dpf1, Ucp2, RT1-Da, Trir, Rab11b, Cd36, Pnrc2, Mpst, Lsm8, Rpl21, Pik3cd, Tp53, Emc6, Prg2,
Sars1, Ppp1r9b, Chrna1, Numa1, Eif2ak1, Dennd4b, Tk1, Setd1a, Cptp, Adam10, Gypc, Psmb7, ARD1, Banf1, Cd47, Ddx27, Kif18b, LOC120102456, Dusp2, Nptxr, Rnf10, Rhog, LOC685548, Canx, Fam89b,
Clp1, Sec22b, Psmc1, Ppp1cc, Id1, Apoa1, Kel, Faap24, Ppp4r3a, Prdx4, Isca1, Hmox1, Ndufb8, Pip5k1c, Khk, Dek, Cish, Tpt1, Dhrs1, Hnrnpf, Pcmtd2, Btg2, Hbs1l, Gss, Mgat3,
Fbxo7, Micos10, Dapk1, Capn15, Smco4, HIST1H4B, Rpl39, Cd320, Rnf26, Tmcc2, Serpina3m, Prpsap2, C1qb, Pdcd6ip, Asns, Abtb2, Entpd4, Arf5, Psma1, Psma5, Clybl, Ndufb11, Mgat1, Supt16h, Cox7a2l,
Asic3, Dhrs11, Sp140, Acta2, Serpini2, Ccng1, Rfwd3, Numb, Ppp2r1b, Mrps5, Sft2d1, Pgghg, Mgst1, Sdhb, C1qa, Mrpl18, Cxhxorf38, Or1e35b, Taldo1, Tmbim6, Psma6, Stat2, Pld2, Fcna, Tubb4b,
Sp110, Adra1b, Padi3, Bach1, Inpp5d, Kmt5c, Selenbp1, Nap1l4, Kti12, Slc6a18, Kcnn4, Slc7a9, Rrm1, Jun, Rai14, C1qc, Sert1, Alpk3, Mdc1, Gpnmb, Fech, Snrpa, Zfp36, Ifit1, Rec114,
Acyp1, Lbr, Gadd45a, Smc3, Srrm1, Mov10, Psmd3, H1f0, Alox5ap, Cops6, Vps29, Fn3k, Trappc1, Ubqln1, Gtpbp2, Psmb10, Wbp2, Ca2, Fmnl1, Slc7a7, Polr2c, Slc3a2, Spc24, Atp6v1c1, Vps51,
Stmp1, Bsg, Atp5pb, Rrp7a, Hal, Dohh, Bnip3l, Cdc42, Gatad2b, Idh3g, Clcn1, Rapsn, S100b, Carhsp1, Kmt2b, Cdca8, Isca2, Alad, Trak2, Cdkn3, C5ar1, Slc14a1, Wdr45, Scoc, Ccl6,
Cotl1, Dnase1l3, Snx3, Pycard, Usp2, Nedd4, Msrb1, Creg1, Mbd3, Lrg1, Pts, Mob1a, Atp1b3, Vcam1, Prdx1, Apoe, Psmd6, Hmgb2, Rraga, Alox15, Eif3g, Minpp1, Isy1, Ccr5, Slc16a1,
Or7a38e, Atp1a3, Cisd1, Psmd11, Srrm2, Ubqln4, Rgr, Hmga2, Pttg1ip, Grn, Brd2, Gstp1, Rnf114, Gda, Tmem14c, Echdc2, Rhoc, Lsp1, Thpol1, Gapvd1, Katnbl1, Pkd2, Pnrc1, Smad5, Tnf,
Ptpa, Med1, Limd2, Rps10, Psme4, Prkag1, RGD1561181, Zmat2, Atp5po, Cdr2, Neu1, Tnfsf12, Tmem176a, Kcna2, Eif4g2, Maf1, Lrba, Deaf1, Cc2d1b, Dlgap5, Gadd45gip1, Kansl2, Pabir1, Srsf5, Itgb2,
Tle5, Hemgn, Cd63, Bcas2, Arid2, Fam117a, Ppp1ca, Lage3, Farsb, Bloc1s2, Psmd13

Down-regulated or lower (289):
Actl6a Adora3 Adrb2 Ahcy Akap17a Akr1a1 Akt1 Ankrd10 Ankrd13c Anp32e Ap1s2 Arhgap11a Arhgef3 Arl6ip5 Arrb2 Atg12 Atp2b1 Atp5f1a Atp5mc1 Atp5mc3 Atp6ap2 B3GNT1 Babam2 Baz1a Bcap31
Brd7 Brox Bzw2 C1qbp Calm2 Cavin2 Cbln2 Ccni Cd14 Cdc50a Cdca4 Cdipt Cdk11bl1 Cdv3l1 Ceacam1 Cfl1 Cggbp1 Chchd3 Chmp5 Chst12 Cic Clk3 Clta Cndp1 Cnot10
Cnppd1 Col1a1 Commd8 Copb2 Cops4 Cox5a Coxfa4l3 Cr1l Cxcl12 Dalrd3 Ddx54 Dhx38 Diaph1 Dnajc9 Dnmt1 Dync1i2 Eef1b2 Eef2 Eif4a1 Eif5 Eif5b-ps1 Emc10 Etnk1 Ewsr1 F5
Fam120a Fbl Fbxw5 Fcnb Fem1b Fen1 Fgl2 Fhl1 Flna Furin Glul Gmfg Gp5 Gripap1 Gusb Haus4 HIAT1 Hmbs Hmgb1 Hmgn1 Hmgn3 Hnrnpa1 Hnrnpk Hnrnpm Hnrnpu
Hopx Hspa5 Hspa8 Hspe1 Ifngr1 Igfbp5 Ilk Immt Ip6k1 Irak1 Jchain Jtb Kdelr2 Klc1 Krcc1 Lcp2 Ldha Ldhal1 Lgals3 Lgalsl Lig4 LOC366772 LOC690109 Lsm5 Lyl1
Lyz2 Macroh2a1 Map4k2 Marchf6 Mcm5 Memo1 Mier1 Mif Mki67 Mkrn1 Mpnd Msl1 Msl2 Mta2 Mtarc2 Mthfd2 Mxd4 Myadm Myh9 Ncapd2 Ndufa5 Ndufb7 Ndufv2 Nfe2 Cbfb
Nme2 Npm1 Npy Nup107 Nup210 Nup93 Os9 Pacc1 Pcbp1 Pck2 Pdlim1 Pgam1 Pgk1 Phb2 Pitpnb Pmpca Pon2 Ppp1cb Prpf38a Prph Prr13 Psmb4 Psmc2 Psmd2 Psme2
Ptcd3 Ptdss1 Ptpn11 Ptpn6 Rab11a Rab6a Rac1 Ran Rasa3 Rbbp7 Rbis Rbm10 Rbm3 Rbm39 Rbm8a Rbpms2 Rexo2 Rfc3 Rnaset2 Rnpc3 Rpl10 Rpl12 Rpl23 Rpl32 Rpl35a
Rpl6 Rps11 Rps15 Rps20 Rps3a Rps6 Rps7-ps20 Rps8 Rpsa Rsad2 S100a4 Sdcbp Sec11a Selenof Septin5 Serf2 Sf3b3 Sfpq Sh3bgrl3 Skap2 Slc30a9 Slc38a2 Smap2 Snrpb Snrpel1
Snw1 Snx5 Sod2 Son Sparc Spcs3 Spop Sptbn1 Ssr2 Stard7 Stk10 Stk38 Stmn1 Stt3b Sub1 Syvn1 Tacr1 Tagln2 Tardbp Tbce Tcp1 Tfam Tfrc Tgoln2 Tln1
Tmed2 Tmed9 Tmem50a Tnfsf13 Top1 Tpcn1 Tpm2 Tpm4 Tprg1l Trappc13 Trim27 Tsc22d4 Tspan3 Tuba1b Txnip Tyrobp Uba2 Ube2b Ube2j2 Ubl3 Ubr7 Uhrf2 Uqcrh Urod Use1
Usp32 Vdac2 Vdac3 Vim Vwf Wdr1 Wdr13 Xpo1 Xpo7 Ybx3 Ywhah Zc3h15-ps3 Zfand6 Zfp638
